Organism: Homo sapiens
Source: Enrichr library L1000 Kinase and GPCR Perturbations
Set type: genes differentially expressed after knockdown, knockout, mutation or overexpression of the named gene
Resource: https://clue.io/

Up-regulated or higher (300):
DOCK6, DBF4B, ZXDB, AZIN1, TBX6, LDB1, ADAT1, CASP3, GM2A, KDM5A, EEF1D, PCP4, ENY2, IGLV6-57, USP22, SELE, IL1A, GPR4, ETFB, FBXL18, SOX18, EXOC7, ZFP2, GAB2, PPP4R4,
POLD4, DRC11, MEGF8, CYP19A1, ZC2HC1A, METTL2B, GPR157, INSM1, RCVRN, GSK3B, ELL, MICOS10P1, ATXN2L, ARSA, ZNF3, FER1L4, PRDM14, DMWD, RDH14, ZNF117, SHC3, FAM131B, LANCL1, NEK11, NTRK2,
SAMM50, MRPL9, UBR2, SH3GL2, SPOCK3, MCCC1, PUF60, PDE5A, SLCO5A1, UFM1, IL12A, BAG4, ZNF345, LRP1B, DENND6B, SUZ12P1, IARS2, CCR6, SIN3B, MTMR9, PLPP2, LIN28A, GNG4, THG1L, NOS3,
DIRAS2, G3BP1, DDX41, RSRP1, STK38, CRMP1, CARS1, RECQL, CYP11B2, EPM2A, CDKL5, RYR2, MAML3, LRRC40, CLUHP3, RAD1, RPL7, GRN, IGKV1-5, DKFZP434C153, GDF10, TAOK3, ZFP36, KCNAB1, HSPA6,
ESM1, SEMA3E, HAPLN2, ZNF248, PRKCI, SETDB1, PHF21A, NDUFS2, SNX27, DBT, GID4, TBC1D9B, PAIP1, NSD1, CSTPP1, KDM3A, ADAM22, KIR2DL4, SLITRK3, LOC100507619, NPY5R, KLHL28, MAK, FAIM, COXFA4L2,
PNMA1, RAP1GAP, GARRE1, KIFC3, HMMR, RGS20, PLP2, CNKSR1, EPB41L5, FZD3, GUCY1A2, RARG, KLF7, TAP2, TRMT9B, ZSWIM1, ATP10B, SLC12A6, RBM3, SORCS3, HLA-DQB1, NBR2, TRAPPC6A, FOXC2, SMARCA1,
EDA, DCAF8, CDC14A, ZNF493, TCEA1, MEAK7, RNF2, ZFAND1, ZFP30, PPARD, PPP2R2B, ADCY1, B3GALT5, KLF3, MAU2, TUBG2, ZNF669, DCTN1, TRAF3IP2, USP24, VEGFD, MAP2K7, KDM6B, CASP7, GRM8,
BCAS2, PLA2R1, MCM4, VPS53, PLA2G1B, PACC1, ZNF460, GPR6, NOTCH4, SLC9A8, TMEM74B, PCDHGA8, DPP3, PPP2R2D, TTLL5, BRINP1, TRADD, PTGIR, B3GALT2, CFDP1, PRMT3, ELSPBP1, PKN2, NEUROG2, VPS39,
PCDHGB5, VPS13A, ANGEL1, FKSG49, SERPINI2, STARD5, STK4, ZMYM3, SMG6, DUSP21, IRF9, TIGAR, DGKB, FUZ, UBE2V2, L1TD1, IER3, ZNF334, ZNF204P, DRP2, EHD2, SPAG9, CST2, SMNDC1, H2BC15,
RASGRP2, HIKESHI, EFNB3, TRIM9, PLCE1, TAX1BP1, ACTR1A, ZNF133, FAM169A, PPP1CB, AMPD3, GVINP1, AP3S1, KIR3DL3, NDUFAF5, ATAT1, GJA4, MAPK8, OFD1, BAX, KLHL23, MGC2752, FLJ11710, EPHA3, COL7A1,
DAXX, ATXN3, TRMT44, CELSR2, ERC2-IT1, LOC100507164, C3orf36, CLK4, BNC1, FCMR, MRS2, CDK5, CELF1, TEX15, RPL26L1, NFRKB, ACTA2, ZNF337, RPA4, LOC100272228, LOC441204, HSF2, GJB5, CGGBP1, ZNF195,
SH3PXD2A, ANKRD6, MAP2K5, GUCA1A, ZNF550, WDR6, HIF3A, NANOG, KIAA1654, EXOSC2, SMR3B, ATRX, SEC14L5, DRC8, MRTFA, ZBTB3, NF1, RPL3, KIF2A, SRCAP, MGC2889, PHAF1, TERF1, H3C11, SNX13

Down-regulated or lower (300):
ABCC8, ACLY, ACP2, ACTR3B, ADAM20, ADGRB1, ADRA1D, AFDN, AKAP7, AKT1, AP3B1, APOBEC3F, ARHGAP1, ARL8B, ASB13, ATAD3A, ATG101, ATOH1, B2M, B4GALT7, BIN1, BLMH, BLVRA, BMPR1A, BSCL2,
BTBD1, CACNA1E, CACNB1, CAMKK2, CAPN2, CAPZB, CARS2, CASC3, CCDC33, CCDC6, CCDC70, CCDC82, CCDC86, CCDC9, CD1E, CDC42, CDC42BPA, CDC45, CDK4, CDK5RAP1, CDKN2A-AS1, CDX4, CENPO, CEP76, CETN1,
CFAP70, CFL1, CHRNA1, CHST11, CLOCK, CNTLN, COLEC10, COPB2, CPEB3, CPNE6, CPTP, CREB3L1, CRIM1, CSF1, CT55, CTDSPL, CUL1, DAP3, DCUN1D4, DDX28, DGCR5, DGKZ, DHX29, DHX30, DNAAF8,
DNASE1, DR1, DTNB, EGR4, EIF2B1, EIF3B, ELAVL1, ELK4, EMD, EML3, ENOPH1, EPN2, EXOG, EXOSC7, FAH, FANCE, FIP1L1, FMO1, FNDC3A, FOXN3-AS2, FUS, GART, GFPT1, GHRH, GJA3,
GLCE, GNAT1, GNB5, GNL3, GNPDA1, GNRH2, GOLGA3, GOSR2, GP6, GPC5, GPN3, GPR132, GRK1, GRM1, GRM2, GSS, GTF3C2, H2AX, HGH1, HLA-DOA, HLA-DRB1, IDH3G, JPH2, JUN, KAZN,
KDM5B, KIF25, KIF5B, KLK15, LASP1, LDHB, LILRP2, LIM2, LIMD2, LLPH, LOC100131532, LOC100507284, LOC440792, LRRFIP2, LUZP1, LYPLA2P1, MAGEB3, MAN1A2, MAP2K1, MAT1A, MATN4, MC3R, ME1, MED8, MLLT10,
MLXIPL, MOS, MPHOSPH9, MRPS16, MST1L, MTNAP1, MTOR, MYL7, MYOZ1, NACA2, NCBP2, NCK2, NCR2, NDST4, NDUFA9, NECTIN1, NEK4, NELFA, NEU3, NFX1, NOC2L, NPHP4, NSD2, ODAD2, OGFRL1,
OGG1, OR52A1, OR5I1, OXA1L, OXCT2, P2RY4, PAFAH1B3, PARP1, PAXBP1, PCDHB13, PCYT2, PDCD5, PDXDC1, PEX10, PFDN2, PFN1, POF1B, POFUT1, POFUT2, POLR2I, POLR2L, POP7, PPIA, PPP1R11, PPP2R3C,
PPP2R5A, PPP5C, PPP6R2, PRDM11, PRDX6, PRKCSH, PROP1, PRPF19, PRPF31, PRR5, PRRG3, PRSS50, PSMD3, PTCH2, RAB5IF, RALB, RAN, RER1, RGS9, RHO, RNF126, RNF126P1, ROBO3, RPA1, RPL32,
RPS24, SAC3D1, SACS, SAFB, SCARB2, SCLY, SCN5A, SDHA, SEC24B, SERPINA4, SETD2, SF3B3, SLC19A1, SLC25A22, SLC2A6, SLC35F2, SLC39A1, SLC7A2, SMARCA2, SMIM8, SMPD1, SNTG2, SNX6, SOCS1, SOX30,
SPOUT1, SPTBN5, SREK1, STAM, SUV39H1, SYNGR2, SYNJ1, TAF5L, TAF6, TAT, TCF20, TCP10L, TEDC2, TET3, TGM3, THOC6, TIMM44, TK1, TM2D3, TM9SF3, TMEM208, TMEM243, TNNT3, TNPO2, TOMM70,
TRA2B, TRBV10-2, TREX1, TRIB1, TRMT61A, TRPV4, TUBB7P, TXNRD1, TYK2, U2AF2, UBE3B, UBR4, USP1, USP7, VPS28, WWOX, YES1, YKT6, ZBTB17, ZFAND5, ZFP64, ZNF35, ZNF385D, ZNRF4, ZWINT

Set: TYRO3 knockdown 96h PC3
